Organism: Mus musculus
Source: Enrichr library RNAseq Automatic GEO Signatures Mouse
Set type: genes differentially expressed between conditions of a GEO RNA-seq study

Up-regulated or higher (250):
Clmn, Enkd1, Zfp939, Cep89, Sema5a, Bbs1, Tollip, Grik5, Zxdc, Tmsb15b2, Lca5l, Elovl6, Gm15066, Ube2o, 1700037C18Rik, Glb1l, Ccdc149, Gstm4, Col26a1, Fbxl9, Cited2, Nelfe, Tfdp2, Akip1, Lrrc51,
Ppp4r1l-ps, Phf13, Trmt9b, Cep78, Ccdc191, Prox2, Rpl17-ps9, Nphp4, Eri2, Senp8, Ptdss2, Mapk8ip1, Slc19a3, Gkap1, Ccl27a, Plcd3, Aqp11, Mcm8, Rsph3b, Tab3, Gstm5, Smc5, Clcn2, Eml2, Zkscan7,
Trim45, Zmat1, Slc12a9, Wdr35, Dynlt1b, Cd300ld4, Gm12715, Peli3, Ldhb, Gm8741, Eml5, Gvin-ps4, Zyg11a, Srr, Il1a, Gm5460, Fktn, Coq4, Cep131, Gm2810, Glt8d1, Nat8f4, Sap130, Zc3h6, Cep170b,
Haus1, Unc93a2, Dpyd, Fahd2a, Magi2, Btbd7, Hypk, Tpm3-rs7, Kbtbd7, Gm9797, Gm10232, Mpg, Cacnb4, Eva1c, Magee1, Tfcp2, Slc26a2, Echdc2, Plekhg6, Gpld1, Gm12254, Anks6, Lrrn4, Mamld1, Ccdc157,
Pheta1, Neil2, Trpv3, Mapkbp1, Arpin, Azin2, Sugp1, Baiap2, Gpx8, Kat6b, Jade3, Kctd13, Rassf6, Taf1b, Vmac, Gm20604, Spata2l, Notch1, Acly, Ctf1, Unc93a, Gm13301, Map3k5, Rfesd, Gm8226,
Fn3k, Nat9, A430033K04Rik, Tnks, Zmym4, Zbed3, Kiss1r, 4931414P19Rik, Fam135a, Cep104, Plekha5, Got1l1, Tmem116, Rgs3, Iqce, Tspyl2, Il17re, Zdhhc4, Cyp26b1, Cyp46a1, Tmem53, Zfp174, Slc25a48, Scamp1, Ide,
Rgl3, Arhgap32, Fbxl19, Abcc10, Ttc21b, Slc4a3, Gm20683, Nmt2, Zfp516, Tbc1d5, Reep6, Zfp110, Gm1818, Gm14410, Psmf1, Morn4, Dclre1a, Tcta, Rassf7, Xpc, Dync2li1, Zbtb21, Tmem8b, Ccdc28a, Zfp629,
Dhtkd1, Syne2, Crebrf, Gm10778, Gm14176, Exd1, Gm12693, Rpl27-ps3, Mbtd1, Rab11fip2, Rps27a-ps3, Inca1, Npffr1, Zfp113, Gm7666, Zfp839, Mycl, Tmem181b-ps, Cdk5r1, Iqcb1, H4c16, Zfyve26, Tsacc, Fbxo36, Pcm1,
Cfap68, Cln6, Kpna2-ps, Zfp687, Tbc1d2, Cfap126, 2510002D24Rik, 1810010H24Rik, Cd46, Abhd4, Hyls1, Isoc2b, Dynlt2b, Plppr2, Wbp11, Zfp809, Celf4, Slc60a2b, Hmgn2-ps1, Slc22a21, Celsr2, C8g, Ttc23, 1700048O20Rik, Fam184a,
Klhl36, Fam241b, Cibar1, Lrrc61, Caprin2, Bbs2, Pigl, Slc9b2, Fbxo44, Homez, Cfap96, Shld2, Pfkfb2, Neo1, Sgms2, Nptxr, Atat1, Ribc1, Ttll2, Mindy4, Acad10, Mro, Dzank1, Dennd5b, Rps19-ps3

Down-regulated or lower (250):
9330159F19Rik, Abcg1, Abcg3, AC168977.1, Ache, Acot8, Actr3b, Adam17, Adam8, Adig, Agpat4, Alox5ap, Amd2, Angptl8, Anpep, Aopep, Ap4s1, Apobec1, Arhgap25, Arl6ip5, Asb12, Atg101, Atg9b, Atxn1, Bak1,
BC028528, Bcl3, Bcl6, C1qa, C1qb, C1qc, C730034F03Rik, C9orf72, Casp1, Castor2, Ccdc86, Ccl8, Ccnc, Ccr5, Cd200r1, Cd300ld3, Cd44, Cd47, Cd55, Cd74, Cdkn2b, Cfp, Clec12a, Clec5a, Clec7a,
Clic5, Colgalt2, Cotl1, Cox10, Csf3r, Ctbp1, Ctss, Cyba, Cybb, Cyth4, Daglb, Dcakd, Dcun1d2, Disp1, Dok2, Dpysl2, Dusp10, Eapp, Emp3, Erdr1x, Erh, Evi2a, Faap24, Fam110c, Fam111a,
Fastkd5, Fcer1g, Fgr, Foxo1, Frmd4b, Fst, Fyn, G3bp1, Gas2l3, Gas7, Cycs, Gm12291, Gm13690, Gm21988, Gm42674, Gm43302, Gm4767, Gm5148, Gm5641, Gm6750, Gm7592, Gm9531, Gm9821, Gm9892, Gng2,
Gpatch11, Gtf3c6, H2-Ab1, H2-DMb1, H2-T23, H3c14, Hivep3, Hk3, Hmox1, Ifi204, Ifi205, Ifi211, Iigp1, Insig1, Itgax, Itgb2, Kcna5, Kdm8, Klf13, Klhl25, Kpna1, Ksr1, Ldlr, Lgals3, Lgalsl,
Lilrb4a, Lilrb4b, Limd1, Lipa, Llph, Lmo2, Lrrc25, Lst1, Ly6a, Lyz2, Map2k2, Map2k6, Mapkapk3, Mcm6, Mdk, Mef2c, Mef2d, Mid1, Mpeg1, Mrm3, Mrps31, Ms4a6d, Ms4a7, Msr1, Mthfd1,
Myo1f, Naip2, Nbn, Nckap1l, Ndufaf4, Nmd3, Nop16, Nphs1, Nrcam, Nrros, Oas1a, Opa3, Orai1, Pabir1, Pagr1b, Pdf, Phax, Pigk, Pik3ap1, Pin4, Pip4k2a, Pip4k2b, Pirb, Plek, Plekho1,
Ppp1r14b, Ppp1r3c, Ppp1r3d, Psme1, Ptp4a3, Ptrh1, Rab29, Rab32, Rab7b, Rasa2, Rcsd1, Rhbdl3, Rhog, Rilpl2, Rpl27, Rpl35, Rpl7l1, Rrad, Rraga, Rrp12, Rsad2, Samhd1, Scimp, Serpina3f, Sirpa,
Slamf8, Slc11a1, Slc15a3, Slc20a1, Slc37a2, Slc6a6, Lat2, Slc9a9, Smad2, Snx8, Sp110-ps1, Sp140l2, Spi1, Spns2, Ssu72, St8sia4, Stat1, Stk38l, Stk40, Szrd1, Tcf19, Tcirg1, Tfeb, Tifab, Timm8a1,
Timm9, Tlr13, Tlr2, Tlr7, Tm6sf1, Tmed2b, Tmem38b, Tmsb10, Tnfaip2, Tnfrsf11a, Tnfrsf1b, Tnfsf10, Tnfsf12, Tsc22d3, Tubb4a, Twf2, Tyrobp, U2af1, Ube2d1, Ube2l6, Unc93b1, Upp1, Vwa1, Wfdc17, Zfp521

Set: Adig Adipogenin Accrual Leptin GSE158005 1
Study: GSE158005
